CRCGN016_MCF10A.WT.HP_24H:F18
Homo sapiens, Harmonizome dataset Carcinogenome Chemical Perturbation Carcinogenicity Signatures

BRD-K88965984 11.22 um perturbation at 24 h in MCF10A.WT.HP (Carcinogenome)

Set type: small molecule perturbation
Association: gene-small molecule perturbation associations by differential expression of gene following small molecule perturbation
Measurement: gene expression by L1000 assay

Increased expression (19):
- TIMM22 (translocase of inner mitochondrial membrane 22)
- ACAA1 (acetyl-CoA acyltransferase 1)
- BTK (Bruton tyrosine kinase)
- SPAG4 (sperm associated antigen 4)
- CDKN1B (cyclin dependent kinase inhibitor 1B)
- ADO (2-aminoethanethiol dioxygenase)
- PSMD10 (proteasome 26S subunit, non-ATPase 10)
- EIF4H (eukaryotic translation initiation factor 4H)
- HBA1 (hemoglobin subunit alpha 1)
- PLEKHJ1 (pleckstrin homology domain containing J1)
- KDM5A (lysine demethylase 5A)
- AGR2 (anterior gradient 2, protein disulphide isomerase family member)
- NBPF3 (NBPF member 3)
- WBP11 (WW domain binding protein 11)
- GET1 (guided entry of tail-anchored proteins factor 1)
- TSPYL4 (TSPY like 4)
- SRSF9 (serine and arginine rich splicing factor 9)
- EGR1 (early growth response 1)
- DNMT3B (DNA methyltransferase 3 beta)

Decreased expression (30):
STXBP2, TIMM9, BASP1, CRK, TXNDC9, TRAPPC3, CD58, MAP7D1, GDF15, DSG2, NME6, ZNF430, SCAND1, MRPS15, RRAGC, S100A8, NT5DC2, COQ10B, TIPARP, TARS2, TRIB3, KIAA0319L, CUTA, UNC50, PTPN18,
NRIP1, ACTR10, ZFAND1, RAX, CHRNB2
